LJP006 A549 24H-torin-1-1.11
Homo sapiens, Enrichr library LINCS L1000 Chem Pert

Set type: genes differentially expressed after treatment with a drug or compound
Resource: https://clue.io/

Up-regulated or higher (131):
ABCC1, ABCC5, ABCG1, AGTPBP1, AMIGO2, AMPD3, ANXA3, ANXA4, APBB2, APOLD1, ASAH1, ATP8A1, ATP9A, BEX1, BEX3, BIRC3, BTBD3, CAMLG, CAV2, CD55, CDKN1C, CEBPA, CIRBP, CLEC7A, COL4A1,
DAPK1, DCLK1, DOCK9, DUSP4, EEF2, EGFR, EIF3E, EIF4B, ENC1, ENTREP1, EPS8, FAM50A, FBN1, FHL2, FOSB, FOXN3, FOXO3, FXR1, FZD6, FZD7, GAB2, GALC, GOLGA8A, GOLGA8B, GOLGA8H,
GPNMB, GPRC5A, GRN, HEBP1, HLA-E, HTATIP2, IDS, IFITM1, IGBP1, IGF1R, IGFBP7, IMPDH2, IRS1, IRS2, KCNJ15, KCNJ2, KDM7A, KIZ, KLF7, LAMC2, LETMD1, LGALS3, LTA4H, LXN, MAFF,
MARCKS, MET, MGLL, MMP7, MXRA7, MYC, NAV2, NCOR2, NEBL, NOP53, NUAK1, PABPC4, PAK1, PAWR, PDLIM5, PGLS, PIK3IP1, PLEKHA5, PLPP2, POLR1D, RELB, RGS10, RPL28, RPL31, RPL36,
RRAGD, RSRP1, SAMD4A, SERPINB1, SERPINE1, SGK1, SHANK2, SLC25A6, SMAD3, SNHG32, SOD2, SPOCK1, SPTBN1, SWAP70, SYT17, TACSTD2, TIMP1, TIPARP, TLR2, TM4SF1, TNFAIP3, TPM1, TRAF5, TRAPPC6A, UBXN1,
VAT1, VCAN, VDAC1, VPS13C, VPS51, ZNF277

Down-regulated or lower (121):
DSCC1, CDC20, MAD2L1, NCAPH, CCNB1, RGS2, DTL, EMP2, CARHSP1, DHFR, HBB, FEN1, POLE2, H2AX, KIF20A, CDK1, CDC25A, FGFR4, BUB1, PLK4, PDIA4, MCM5, FANCI, TYMS, LMNB1,
SPC25, CDKN3, SFN, PBK, NUP107, MELK, OIP5, PHGDH, TDO2, PSAT1, IDI1, PITX1, ACOT7, NUSAP1, HJURP, CENPN, CDC6, NAT1, FKBP14, GINS2, KPNA2, AURKB, GTSE1, CYB5A, PPP1R3C,
CDC7, CXCL14, CLIC4, TPX2, BIRC5, RFC3, DLEU1, CXCL12, UBE2C, KIF15, HAT1, ASPM, NCAPD3, MCM10, KIF4A, SNRNP25, CSTA, CDCA3, MYCBP, MCM6, NEK2, NCAPG2, GINS1, SHCBP1, EIF4EBP1,
NDC80, ZWINT, YKT6, KRT5, TIMELESS, CKS1B, DLGAP5, NCAPG, CEP55, TFAP2B, TACC3, VRK1, CCNA2, DHRS2, CENPF, RRM2, HMMR, ASF1B, S100A7, DDC, TUBG1, KIF11, SUV39H1, TUBB4B, KIF18B,
LBR, CCNF, MKI67, CCND3, BCHE, NUDT1, AURKA, TRIP13, AK1, BRCA1, PRC1, ATAD2, USP1, PTGDS, TK1, GGH, CENPA, ADI1, EZH2, GZMB, KIF14
